Organism: Homo sapiens
Source: Enrichr library LINCS L1000 Chem Pert
Set type: genes differentially expressed after treatment with a drug or compound
Resource: https://clue.io/

Up-regulated or higher (55):
TLCD3A, AP2S1, FLJ42627, BRD3OS, HTR5A, ERAL1, GTF2H3, GRN, CENPS, RNASEH2A, CD55, PLXDC1, EN1, ABCA4, GHR, SRPK3, SLC22A1, DCK, PLCE1, DCAF11, NKAPD1, UBE2C, DKK3, POLE2, RFX1,
EPS8L2, CCDC144A, CDKN2D, C5, PLS1, ARHGAP35, ADH5, APEH, RAP1GAP, SLC38A6, HDAC6, PLSCR2, ZNF148, LDAH, AKT1, SLC29A1, RIMS2, BZW1, SLC14A2, SERPINB3, CEP76, RPL18, NQO2, AURKA, RHOV,
SPINK2, BIRC2, ARHGAP33, PLXNA1, CYP51A1

Down-regulated or lower (14):
- AMDHD2 (amidohydrolase domain containing 2)
- ERAP1 (endoplasmic reticulum aminopeptidase 1)
- NTRK2 (neurotrophic receptor tyrosine kinase 2)
- CCL22 (C-C motif chemokine ligand 22)
- CYP1A1 (cytochrome P450 family 1 subfamily A member 1)
- EGFR (epidermal growth factor receptor)
- PTPN21 (protein tyrosine phosphatase non-receptor type 21)
- ATP5MG (ATP synthase membrane subunit g)
- ALDH9A1 (aldehyde dehydrogenase 9 family member A1)
- KRT31 (keratin 31)
- NMT1 (N-myristoyltransferase 1)
- ALDOA (aldolase, fructose-bisphosphate A)
- CLEC1B (C-type lectin domain family 1 member B)
- ZNF586 (zinc finger protein 586)

Gene list: CPC009 A375 6H-BRD-K23149109-10.0
